Gene set: LJP006 LNCAP 24H-MK-2206-10
Species: Homo sapiens
Database: Enrichr library LINCS L1000 Chem Pert
Set type: genes differentially expressed after treatment with a drug or compound
Resource: https://clue.io/

Up-regulated or higher (95):
ABCC4 ACP3 ALDOC AMACR ATP9A BCAM BHLHE41 CADM1 CFB CMAHP COLEC12 CTSA DHCR24 DHRS3 ERBB3 FADS1 FDFT1 FOXN3 FOXO4 FZD7 GADD45A GAS6 GOLGA8A GOLGA8B GOLGA8H
GPER1 GPNMB GPR137B GREM1 H1-0 HERPUD1 HLA-A HLA-B HLA-C HLA-DPA1 HLA-G HMGCS1 HSD17B11 IDS IFI27 IGFBP3 INHBA INSIG1 IRS2 ITGBL1 KCNMA1 KLHL24 KLK10 KLK5 KLK6
KLK7 KRT14 LCN2 LDLR LDOC1 LGALS8 LPIN1 MAOA MFAP5 MSMB MSMO1 MYO1D NEAT1 NPIPB3 OSBPL10 PCK1 PRKD1 PTGIS QPRT RFTN1 RGS5 RNASE1 S100A13 SC5D SCD
SERPINB2 SFTPA2 SFTPB SGK1 SLC16A1 SLC4A4 SPATA20 SQLE SST STON1 TACC1 TGFB1 THBS2 TIMP1 TM7SF2 TMEM63A TNFRSF21 TPP1 XIST ZNF91

Down-regulated or lower (148):
ACOT9, AK1, APOBEC3B, ASF1B, ATAD2, BIRC5, BRCA1, BUB1, CA12, CCNA2, CCNB2, CDC20, CDC42, CDC6, CDCA3, CDCA4, CDCA8, CDK1, CDK2, CDKN3, CENPA, CENPF, CENPM, CENPU, CEP55,
CHEK2, CKS1B, CKS2, CXCL8, DBF4, DHFR, DHRS2, DKK1, DLGAP5, DLK1, DTL, ECT2, EFEMP1, ETV1, EXOSC8, EZH2, F2R, FABP5, FANCG, FANCI, FEN1, FOXM1, FRZB, GBP1, GINS1,
GINS2, GTSE1, H2AX, H4C3, HJURP, HMGB2, HMMR, IL7R, KIF11, KIF15, KIF18B, KIF20A, KIF4A, KPNA2, LIG1, LMNB1, LSM4, LUM, MAD2L1, MCM10, MCM3, MCM4, MCM5, MCM6, MCM7,
MELK, MFAP4, MKI67, MYBL2, MYCBP, NAV3, NCAPG, NCAPG2, NCBP1, NDC1, NDNF, NEIL3, NEK2, NUSAP1, OIP5, PARP2, PBK, PCLAF, PCNA, PIMREG, PLK1, PLK4, PNP, POLE2, POLE3,
PRC1, PRIM1, PRPF4, PSAT1, PTTG1, RACGAP1, RAD51, RFC2, RFC3, RFC4, RFC5, RHOBTB3, RMI1, RNASEH2A, RPA3, RPL39L, RRM1, RRM2, S100A8, SFRP1, SHCBP1, SMC2, SMC4, SPAG5, SPC25,
SPDL1, STC2, STMN1, TACC3, TDP1, TIMELESS, TIPIN, TK1, TMPO, TOB1, TOP2A, TPX2, TRIP13, TSPAN13, TTK, TYMS, UBE2C, UBE2S, USP1, VRK1, YKT6, ZWILCH, ZWINT
